Organism: Mus musculus
Source: KnockTF
Method: differential expression after knockdown or knockout of a transcription factor or cofactor; direction is not given

Most changed genes, in the source's order (500):
Fabp6, Slc10a2, Fgf15, Retnlb, U90926, Cyp2b10, Pla2g4c, Mgat4c, Ear3, Slc6a14, Slc25a48, H2-Q2, Cfd, Reg1, Alb, Adipoq, Nos2, Suox, Tmigd1, Gsdmc2, Dnase1, Cyp1a1, Saa1, Slc46a1, Bbox1,
Lpcat4, Cd36, Klhl41, Fgb, 1810065E05Rik, Pax4, Slc34a2, 9130024F11Rik, Hyal5, Tmem117, Nat3, Lct, AI506816, Slc5a12, Irs3, Rpgrip1, Hao2, Hspa1a, Lrrc24, Hspa1b, Hsd17b6, Maml2, Cym, Defb1, S100g,
Acsm5, Lce1c, BC018473, Mup3, Prodh2, Rps16, Mc2r, Dydc1, Cpa2, Cyp1a2, Slc23a1, Gc, 2810047C21Rik1, Slc36a1, 2610028E06Rik, Slc7a8, Ddah1, Ahsg, 4930529K09Rik, Tmem239, Fshb, Atp1b4, Gpr37, Papln, Fgg,
Msmb, Ccl24, Ca3, Nr0b2, Rnf180, Irs2, Phyhip, Fhad1, Frem1, Gpr15lg, Hoxd1, Dkk4, Fam47e, Retn, Wnt3, Dcpp1, Adora2b, Bpifa3, Cntn5, Rag1, Mbl2, Ntmt2, St6galnac1, Ildr1, Efr3b,
Ano8, Klra15, Ace, Trim42, Casp6, Serpina1c, 1700095A21Rik, Tectb, Sval1, Ankrd45, Krtap15-1, 4930511A02Rik, Tmem121, 2310016D03Rik, Slc4a7, 1110015O18Rik, Psg18, Nr2e3, Akr1c6, Pinlyp, 4933417E11Rik, Vmn1r45, Speer5-ps1, Dnajc5g, Zfp541,
Myh8, Ang3, Mylk2, Scd2, Cyp2c29, A930018P22Rik, Neurog2, Lce1m, Lce1l, 4930509J09Rik, Cldn2, Mcpt8, Fam13a, Tex15, Ces2g, Lypd4, Cd109, Slc6a3, Cyb5r2, Elfn1, Hyal6, Vmn1r15, Slc22a19, Acot5, Serpina3k,
Slc51b, Zdhhc19, Ugt2b38, Tspan1, Ucn, 1700030C10Rik, Xkr6, Mboat1, Csf2, Cxcl3, 2310069B03Rik, Tmprss15, Ccnb3, Krt33b, Fbln1, Hemgn, Or5g26, Fam151a, Egfl6, Gpr155, 1700065D16Rik, 2810404M03Rik, 3110039M20Rik, Rbm11, Ctsll3,
Il6, 4933408N05Rik, Slc16a9, Sult3a1, Efhc2, Orm1, Capns2, Tulp1, Ces2b, Ppm1j, Jakmip3, A630012P03Rik, Grm8, Fras1, Btnl10, Angptl7, Nlrp5-ps, Podxl2, Tnp2, 1700009J07Rik, Timm8a2, Rragd, 4930412C18Rik, Akp3, Svs6,
Cox8b, Nlrp5, Tsga13, Slc5a4a, Ube2d2b, Gast, Mrap2, Barx2, Cyp27b1, Mep1a, Acta1, Slc22a7, Ms4a10, Tmem252, Hp, Tnnc2, BC030500, Retnla, Npas4, C9, Arhgap22, Adh6-ps1, Ces1d, Gm12888, Tex16,
4930557J02Rik, Fam169a, Hoxb9, Endod1, Fam236e, Gm5129, Cxcl17, Tmprss11e, Cyp2j5, Ereg, Crocc, Opn1mw, Bhmt2, Samt3, Vmn1r13, Foxred2, Psors1c2, Cck, Duoxa2, Adh4, Cldn8, Lrrc36, Sele, Gm19277, Sult6b1,
Fbxl13, Cyp4x1, Lelp1, Chrm4, Hcrtr1, Zfp184, Pcdhb11, Pgk2, Rnase1, Rxfp1, Cdh16, Slc22a30, Peg12, 4921531P14Rik, Ucp1, Spata21, Gm19784, Enpp3, Cyp4f41-ps, Gpx5, 1700019A02Rik, Gm4850, Krt84, Arsg, Krtap21-1,
Iqcf5, Creb3l2, Slc1a1, Wnt8a, 4930447K03Rik, 4933407L21Rik, Zfp691, Pcdhgc4, 9330111N05Rik, Galnt9, Sdr16c6, Ampd1, Sphk1, Il2, 1810064F22Rik, 4921509O07Rik, Defb2, Drc4, Necab3, Spaca7, Ceacam14, Aqp3, Prkag3, Or52a5, Slc5a8,
Slc6a20b, Cacna1g, Ubqlnl, Hpx, Trim67, LOC100043315, Chrne, Dhrs1, Vwce, Slc30a1, Il33, Tmsb15a, Otop3, Slc25a45, Tat, Ankrd37, Rgs13, Edar, Prss23, Sytl1, Rdh7, Lcn5, Liat1, Fam170a, Cfap184,
Gm13483, Lipf, Map3k6, Gm11149, Adamts7, Olfml2a, BC048671, 4933429O19Rik, Actl11, 1700011L22Rik, Nynrin, Slc22a13, Lbp, Gata3os, Vgll1, 4933427E13Rik, Fchsd1, Prrx1, Hormad1, Emx2, Ptcra, Nog, 1700069L16Rik, Nr1h4, Slc27a2,
Oas1b, Gm5082, Fancd2os, Muc15, Gm13629, Lhx2, Osr2, Uts2, Zbbx, Gm10804, AU040972, Sgsm3, Calml3, Hoxb6, Egfl8, Bdh2, Hmgb4, Aqp8, Tmem74, Pabpn1l, Agmat, Hoxd11, Ndufc2, Ccdc179, Hmgcs2,
Bex6, Nxf7, Dsg1a, Psg16, Lrit2, 4921531C22Rik, 2310005E17Rik, Krtap3-1, Krt24, Sox2, Gstm6, Scp2d1, Asb14, Ca1, Aadac, Mug1, Fbxo43, Tnni1, Baat, 4933407G14Rik, Ifng, Lect2, Slfn10, Tram1l1, 4930449E01Rik,
Nts, Ptx4, Ckb, Crisp4, Il31, Apol6, Grip2, 1700128F08Rik, Gpr143, Cpb1, Trpa1, Npy2r, Tex11, 1700003P14Rik, Crygb, Folh1, Arrdc5, Tmem52, Cyp2a12, Rnf152, Leap2, Ttc36, 4931403G20Rik, Trh, P2ry2,
Slc19a3, Tex22, Fsd1, 2310034O05Rik, Bdnf, Crmp1, Creb5, Dgkk, Psg-ps1, Mrgpra3, 4930471G03Rik, Ybx2, Gm17455, Ccdc146, Azgp1, Fhod3, Spata18, Sprr2h, Hsd3b5, 1700105P06Rik, Morc1, Slc4a5, Zfp879, Slc26a10, En2,
Edn2, Gm19589, Slc37a2, Ugt2a3, Cyp27a1, Vmn1r25, Pou5f2, Rgr, Pabpc5, Cbr3, S1pr5, Cts7, Adh6a, Scd1, Tet3, 4930433N12Rik, Krtap13, Nr4a3, Cyp2e1, Krtap8-1, Neu1, Pdcd1, Arl14, Spmip6, Afp,
Ehbp1, Lta, Panx2, Cd55, Prss27, Psmb11, Mfhas1, Trpm6, Nppa, Gip, Krt31, Nicol1, Lrrc4b, Rpusd3, P2rx3, Or8b12i, Capza1b, Sapcd1, Krt2, Utf1, C8g, Fezf2, Slc44a4, Doc2a, Slc5a11

Perturbed factor: Gata4 (DataSet_11_049)
